# CPC006 SW948 6H-pi 103 hydrochloride-11.1

Organism: Homo sapiens
Source: Enrichr library LINCS L1000 Chem Pert
Set type: genes differentially expressed after treatment with a drug or compound
Resource: https://clue.io/

Up-regulated or higher (43):
- TGFB3 (transforming growth factor beta 3)
- H1-10 (H1.10 linker histone)
- GNG5 (G protein subunit gamma 5)
- NBR1 (NBR1 autophagy cargo receptor)
- MT1G (metallothionein 1G)
- NTRK2 (neurotrophic receptor tyrosine kinase 2)
- CACYBP (calcyclin binding protein)
- EHD2 (EH domain containing 2)
- PIGF (phosphatidylinositol glycan anchor biosynthesis class F)
- MEIS3P1 (Meis homeobox 3 pseudogene 1)
- SYNRG (synergin gamma)
- APBA1 (amyloid beta precursor protein binding family A member 1)
- LGI1 (leucine rich glioma inactivated 1)
- DYRK1B (dual specificity tyrosine phosphorylation regulated kinase 1B)
- PRPF4 (pre-mRNA splicing tri-snRNP complex factor PRPF4)
- MAP2K2 (mitogen-activated protein kinase kinase 2)
- KRT31 (keratin 31)
- DHX9 (DExH-box helicase 9)
- LONP2 (lon peptidase 2, peroxisomal)
- MTMR7 (myotubularin related protein 7)
- ARHGAP22 (Rho GTPase activating protein 22)
- COCH (cochlin)
- AP3B1 (adaptor related protein complex 3 subunit beta 1)
- UBR7 (ubiquitin protein ligase E3 component n-recognin 7)
- ARHGAP19 (Rho GTPase activating protein 19)
- BABAM2 (BRISC and BRCA1 A complex member 2)
- ITCH (itchy E3 ubiquitin protein ligase)
- EPS15 (epidermal growth factor receptor pathway substrate 15)
- GJD2 (gap junction protein delta 2)
- ALPL (alkaline phosphatase, biomineralization associated)
- CRAT (carnitine O-acetyltransferase)
- LRFN4 (leucine rich repeat and fibronectin type III domain containing 4)
- RADX (RPA1 related single stranded DNA binding protein, X-linked)
- PRKG1 (protein kinase cGMP-dependent 1)
- ACTL7A (actin like 7A)
- IFNA14 (interferon alpha 14)
- ADA (adenosine deaminase)
- MPC2 (mitochondrial pyruvate carrier 2)
- ASMT (acetylserotonin O-methyltransferase)
- MGRN1 (mahogunin ring finger 1)
- TLE6 (TLE family member 6, subcortical maternal complex member)
- NCR3 (natural cytotoxicity triggering receptor 3)
- OR1D2 (olfactory receptor family 1 subfamily D member 2)

Down-regulated or lower (33):
AGA, ATP2C1, BCAT1, BMP1, BMP2K, CAPRIN2, CCL18, CD80, CHI3L1, CLCN7, DDR2, DKC1, DTNB, EHD1, EML3, ERBB3, F7, GDI2, GIT2, H3C11, HAUS7, NPC1, NPEPL1, REEP4, RPA1,
SMYD3, SOX11, VAT1, ZNF79, ZNHIT6, ZSCAN12, ZSCAN16, ZYX
